MECP2 KO MOUSE GSE8720 CREEDSID GENE 2416 UP
Mus musculus (genes given as human orthologs), ChEA3 benchmark signatures

Content: genes that go up after a single transcription factor is knocked out, knocked down or overexpressed (GEO study)

Genes (252):
ABCC4, ABTB2, ABTB3, ACTN2, ACVR2B, ADARB2, ADCY1, ADGRL2, ADORA1, ALK, ANO10, APBA2, ARHGAP36, ARHGAP42, B2M, BCL6, BMPER, BTG2, CAMK1D, CAPNS2, CARMIL1, CAVIN2, CBFB, CBLN1, CDC14B,
CDK19, CDS1, CENPQ, CHD7, CLIP2, CMKLR2, CNN3, CNPY1, CNTN4, COL18A1, COL4A1, COL4A2, CPNE3, CRABP1, CREB3L2, CRIM1, CRLF2, CRTAC1, CSGALNACT1, CSRNP1, CTNNA1, CTSO, DAB1, DAB2IP, DCLK3,
DDX4, DECR2, DLGAP2, DOC2B, DOCK11, DUSP1, DUSP16, ECI1, EGR1, ELMOD1, ENTREP3, EPHA4, EPHB1, EPHX1, EPS8L1, ETV6, EXD1, FAM81A, FAT3, FGD5, FGF12, FHOD3, FIBCD1, FIG4, FIZ1,
FLRT3, FOCAD, FOS, FRMD5, FRMD6, GAB1, GLUL, GNB3, GNG12, GPRC5B, GRIA1, GSG1L, GTPBP6, HPS4, HS3ST6, HSPA1A, HSPB3, INPP5A, IRS2, IRX5, ITFG2, KANK2, KCNA5, KCNH1, KCNMB2,
KDM3A, KHDRBS3, KIF26B, KLF4, LAMA2, LANCL3, LBR, LDB2, LRIG1, LRRC20, LRRC36, LRRC75A, LRRN3, LXN, LYPD1, LYPD6, LYPD6B, MAPKAP1, MCM6, MCUB, ME3, MEF2C, MLLT3, MMP2, MN1,
MPPED1, MVP, MYO16, NAPEPLD, NCKAP5, NEAT1, NECAB2, NEK3, NELL2, NFE2L2, NFKBIL1, NGEF, NKIRAS2, NPTX1, NR3C2, NRP1, NRP2, NSMCE2, NT5DC2, NTM, NXN, OCIAD2, OPCML, OTULINL, P4HA2,
PACRG, PARD6G, PATJ, PBX3, PCK2, PCOLCE2, PCSK7, PDE1B, PDE8A, PDE8B, PHLPP1, PLA2G4E, PLCH1, PLCH2, PLEKHG4, PLEKHG5, PLPP3, PLXND1, PMP22, POLD2, PRODH, PTGR3, PTPN3, PTPRG, PWWP3B,
PXN, RAMP1, RASSF8, RBM43, RBMS3, RBP4, RELA, RELL1, RELN, RFNG, RFX5, RGS8, RTN4RL1, SASH1, SCARB1, SCGN, SCN1B, SEL1L3, SEMA5B, SFMBT1, SHISA9, SLC10A7, SLC12A7, SLC2A1, SLC30A10,
SLIT1, SLIT3, SMARCD3, SMCO4, SMOC1, SMYD2, SNX24, SPARC, SPATA13, SPNS2, SREBF1, ST8SIA2, ST8SIA6, STAC, STEAP2, STK32A, STRIP2, SUSD4, SYNDIG1, SYNDIG1L, SYT12, SYT9, TDRD9, TENM3, TENT5A,
TGFBR3, TGM2, TMEM178A, TMEM51, TMEM53, TMOD1, TMTC2, TNNI1, TOX3, TRIM25, TSHZ1, TSPAN14, UNC5C, USP2, USP3, USP6NL, VAV3, WDHD1, WDR6, WDR81, WIPI1, WSCD1, WSCD2, ZBTB45, ZDHHC23,
ZDHHC4, ZFYVE21
